Organism: Homo sapiens
Source: Harmonizome dataset DeepCoverMOA Drug Mechanisms of Action
Set type: drug perturbation
Association: gene-small molecule associations by differential expression of gene following small molecule perturbation
Measurement: protein expression by mass spectrometry

High expression (99):
SBSN, COL1A1, MYT1, SAMTOR, AZGP1, ARID3A, ATE1, GVINP1, SLC38A7, MR1, CNTRL, DHRS4L1, CECR2, CYP24A1, PPT1, CEP63, HSP90AA4P, KMT2B, RPP25, C2CD4C, DBNL, ZMAT5, NR1D2, TSEN15, CDK14,
TM2D3, PPARG, ISL2, SLC39A8, DYNC2LI1, DEF8, MLLT6, DNA2, ANGPTL4, SYN2, PAQR7, TRO, PCSK5, BCL3, DHDDS, FBXO31, PEF1, PET100, PTPN18, TSEN34, CDPF1, PNKD, CPA4, ZNF335, ADAM22,
KLHL15, ZNF273, ALG10B, TMEM179B, SLC1A3, DERPC, ASAH1, ZNF189, TSPYL2, DEAF1, ACTR5, SERAC1, TMPPE, PRF1, ZNF28, TFDP2, BORCS5, SLC39A4, ADCY6, RAB26, HFE, ZSWIM9, ZNF250, RCHY1, RNF166,
CROCC2, KDM4D, RSAD1, MIIP, WNT16, FAM20C, KIRREL1, PARPBP, ZNF600, FGD1, CCNI, CPEB2, GSTO2, SLC25A30, ARG2, MYLK, MDP1, PTS, PIP, PJA2, CCDC77, TBC1D31, ALPP, DOP1A

Low expression (99):
SRD5A3, OSGIN2, PLK4, TSPAN3, TGFB1I1, TPM1, PLIN2, REX1BD, KLHDC3, PTGS1, CD63, RELL1, ANKRD13B, STAB1, DENND3, PLSCR1, SGSM1, TMTC2, MYO15B, TMT1A, UBE2L6, POLR2J, PAK5, CERS4, LMBR1,
ABCD4, GALNT14, TMC4, FGB, HRH1, MEGF9, TNFRSF12A, TICAM1, TOR4A, FDFT1, SLC39A3, SIKE1, VPS37C, PIGH, MAP2K5, ZBTB45, GPN2, ZBTB39, SPHK2, AP1S2, SUMO2, LRP10, MAP3K5, TMEM128, SLC43A2,
AGPAT2, WDFY2, IFT22, CKS2, CHSY3, NEMP2, ITGB1, HAL, PRSS8, SPRYD7, PKHD1L1, FGFR1OP2, LDAF1, RAB40C, SLC19A2, PRKD1, ZNF197, ZDHHC12, SEZ6L2, MXRA7, ADPRHL1, DNAJB9, TMX2, KDM8, TMEM87B,
IL6ST, WDR90, RTN4R, ITM2B, TMEM200A, MLXIPL, AGPAT5, NBR1, CDX2, SYT17, PLPP3, KCTD6, CLCN5, SLC9D1, ZNF302, PLAAT3, ARMC7, ZFYVE27, SEMA3B, OAF, SPTBN5, ANKRD2, CTDNEP1, NUCB2

Set: L-168,049
Link: https://pubchem.ncbi.nlm.nih.gov/compound/5311276
